Organism: Homo sapiens
Source: CM4AI KOLF21J CRISPRi Gene Perturbation Atlas, Harmonizome

Up-regulated genes (201):
ABAT, ACAA1, ACVR1B, ADAMTS2, ADGRG5, ADSL, AGAP4, AHR, AK9, AMACR, AMPD2, ANKRD52, AP1M1, ARK2C, ARSG, ASF1A, ASL, ATG4C, B3GAT1, BAMBI, BBS2, BCAS2, BCL11A, BIN1, C1S,
C2orf76, CAVIN4, CCDC106, CCDC121, CCDC183, CCDC86, CDK10, CEP68, CES2, CHD4, CHGA, CHST14, CHST6, CISH, COL2A1, COLEC11, CPNE4, CREB3, CRYBG3, CUEDC2, DCTN3, DDX51, DLGAP3, DNAJB5, DSC3,
DTX3, DUS4L, DVL1, EBLN2, EEF2K, EIF1AD, EIF2AK1, EML3, ERF, ERVMER34-1, ESRP2, EXOG, FAAH, FAM124B, FBXL13, FGF11, FGR, FNTB, FUNDC2, G6PC3, GALNS, GATD3, GIN1, GOLT1A, GRAMD4,
GRIA3, GSAP, GTF2B, H2AC20, H3C12, HCN4, HEATR6, HERC3, HESX1, HEXD, HSD17B7, IDH3A, IFT57, IGFBPL1, IKZF5, INTS15, KCNJ11, KCNJ2, KHDC4, KLF16, LAMB2, LDLRAP1, LEPR, LIPE, LMTK2,
LRP11, MAP3K3, MARCHF8, METTL4, MFSD8, MNS1, MPP1, MRNIP, MRPS11, MTERF1, MTF1, MUL1, NAA80, NICOL1, NIT2, NSMF, NUCB2, NUDCD3, NUTM2E, ODAD2, OPN1SW, OS9, PACS2, PARD6A, PCDHB3,
PCMTD2, PGAP6, PHYHIP, PIANP, PIK3R5, PKD1L2, PLCG2, PLXNA3, PON3, PPM1M, PRKAB1, PROCR, PTGER2, RAB18, RAB39B, RCAN1, RHOB, RMDN2, RPL36AL, RPP25L, SAAL1, SAMTOR, SCGB2B2, SCHIP1, SCN9A,
SEMA5B, SERPINB1, SHC3, SLC10A4, SLC2A10, SLC35B1, SLC45A3, SLC4A2, SLC5A7, SLU7, SMIM36, SPATA33, SPRED2, SPSB1, SPSB2, STPG3, STRIP1, STX4, STYXL1, TINCR, TMEM185B, TMEM214, TMEM63B, TMEM63C, TNFSF13B,
TRAPPC11, TRIM38, TRPM6, TSKU, TSLIG2, TSPAN11, TTPAL, UBAC1, UQCC4, USP30, VAMP7, WDR36, WDR47, XPNPEP1, ZBTB47, ZC3H11A, ZFTA, ZNF112, ZNF114, ZNF202, ZNF296, ZNF527, ZNF587, ZNF669, ZNF891,
ZNHIT2

Silenced gene: BCL2L1
